# ZBTB40

Organism: Homo sapiens
Source: CM4AI KOLF21J CRISPRi Gene Perturbation Atlas, Harmonizome

Up-regulated genes (175):
ABHD18, ACKR4, ADGRF5, ADRA2A, ADRB1, AJM1, APOL5, APOL6, APTX, ASB7, ATP11A, BATF2, BTG4, C11orf97, C15orf62, C1orf105, C8orf89, CA5A, CA6, CARD18, CATSPERZ, CCDC154, CCDC170, CCNA1, CD9,
CDC20B, CDH22, CDHR5, CFAP184, CFAP61, COMP, CRYGN, CUL1, CXCL13, CXCL16, DDTL, DEFB109B, DLK2, DNAH2, DRD2, EIF4E1B, EIF4H, EMCN, EPS8, EXOC1L, EXOC5, FER1L6, FGF6, FILIP1L, FIMP1,
FITM1, FMOD, FNDC1, GOLGA6A, GOLGA8Q, GPR26, GRIN1, GRXCR2, GYPB, H1-6, H1-8, H3C3, HBE1, HDAC1, HGFAC, HIC1, HLX, HTR3E, ICA1, IGDCC4, IL4, IRGM, ISL2, ITGAX, ITK,
KANK2, KLHL1, KLK5, LAMP5, LEPROT, LGALS14, LOC124903233, LRRN4, LRRN4CL, LYZ, M1AP, MAG, MAGEA12, MAGIX, MAS1, MCHR2, MFAP5, MGA, MMP10, MOS, MS4A15, MS4A18, MS4A4A, MT1A, MYADML2,
MYH15, MYL4, MYO1G, MYPN, NCAN, NCF1, NIPAL1, NLRP3, NPC1L1, NPY2R, OAS1, OCRL, OGFOD1, OIT3, OLAH, OOSP3, OR10A6, OR52I2, PALMD, PASD1, PAX8, PCDH8, PCDHGB4, POU3F3, PRB1,
PRF1, PSKH2, PTH2, PTPRG, RELN, RFPL2, RFX6, ROBO4, RPA1, SBSN, SDR9C7, SEL1L2, SERPINA11, SFTA2, SGPP1, SH3GL1, SLAMF1, SLC22A7, SLC28A3, SLC38A3, SLC5A1, SLC6A20, SLC7A4, SPDYE2, SPDYE8,
SPDYE9, SRD5A2, SULT2A1, TAAR1, TACR2, TBX4, TCEA3, TMDD1, TMEM191B, TMEM192, TMEM225B, TMEM89, TNFRSF14, TNFSF15, TREM1, TRIM42, UPK3A, USP45, VXN, WT1, YWHAZ, ZBBX, ZNF397, ZNF565, ZSCAN25
